Organism: Homo sapiens
Source: Harmonizome dataset Tahoe Therapeutics Tahoe 100M Perturbation Atlas
Set type: drug perturbation
Association: gene-drug perturbation associations by differential expression of gene following drug perturbation
Measurement: gene expression by RNA-seq

Increased expression (100):
- KRT18 (keratin 18)
- HNRNPA1 (heterogeneous nuclear ribonucleoprotein A1)
- MYH9 (myosin heavy chain 9)
- PABPC1 (poly(A) binding protein cytoplasmic 1)
- AKAP12 (A-kinase anchoring protein 12)
- SLC2A3 (solute carrier family 2 member 3)
- EEF2 (eukaryotic translation elongation factor 2)
- PLEC (plectin)
- DSPP (dentin sialophosphoprotein)
- NKD1 (NKD inhibitor of Wnt signaling pathway 1)
- MACF1 (microtubule actin crosslinking factor 1)
- ACTN4 (actinin alpha 4)
- SERPINE1 (serpin family E member 1)
- VIM (vimentin)
- PGK1 (phosphoglycerate kinase 1)
- PDGFA (platelet derived growth factor subunit A)
- SPTBN1 (spectrin beta, non-erythrocytic 1)
- FLNA (filamin A)
- HSP90AB1 (heat shock protein 90 alpha family class B member 1)
- NPM1 (nucleophosmin 1)
- CANX (calnexin)
- ITPRID2 (ITPR interacting domain containing 2)
- RPS4X (ribosomal protein S4 X-linked)
- BCL2L1 (BCL2 like 1)
- SEPTIN9 (septin 9)
- NFAT5 (nuclear factor of activated T cells 5)
- DCBLD2 (discoidin, CUB and LCCL domain containing 2)
- ARGLU1 (arginine and glutamate rich 1)
- HUWE1 (HECT, UBA and WWE domain containing E3 ubiquitin protein ligase 1)
- EIF4B (eukaryotic translation initiation factor 4B)
- SPTAN1 (spectrin alpha, non-erythrocytic 1)
- LMO7 (LIM domain 7)
- B4GALT5 (beta-1,4-galactosyltransferase 5)
- SMAD3 (SMAD family member 3)
- RPL7 (ribosomal protein L7)
- LDHA (lactate dehydrogenase A)
- MKI67 (marker of proliferation Ki-67)
- CHD4 (chromodomain helicase DNA binding protein 4)
- NCEH1 (neutral cholesterol ester hydrolase 1)
- DYNC1H1 (dynein cytoplasmic 1 heavy chain 1)
- EIF4A1 (eukaryotic translation initiation factor 4A1)
- SNX9 (sorting nexin 9)
- MSN (moesin)
- HSP90B1 (heat shock protein 90 beta family member 1)
- RPL4 (ribosomal protein L4)
- YME1L1 (YME1 like 1 ATPase)
- KRT8 (keratin 8)
- ERRFI1 (ERBB receptor feedback inhibitor 1)
- PPL (periplakin)
- UBC (ubiquitin C)
- ASAP2 (ArfGAP with SH3 domain, ankyrin repeat and PH domain 2)
- DDX3X (DEAD-box helicase 3 X-linked)
- TOP2A (DNA topoisomerase II alpha)
- DSCAM (DS cell adhesion molecule)
- PPFIBP1 (PPFIB scaffold protein 1)
- ITGA6 (integrin subunit alpha 6)
- CTNNB1 (catenin beta 1)
- MGAT5 (alpha-1,6-mannosylglycoprotein 6-beta-N-acetylglucosaminyltransferase)
- AFDN (afadin, adherens junction formation factor)
- ZBTB38 (zinc finger and BTB domain containing 38)
- ANLN (anillin, actin binding protein)
- EEF1G (eukaryotic translation elongation factor 1 gamma)
- EFNB2 (ephrin B2)
- PPP1R15A (protein phosphatase 1 regulatory subunit 15A)
- NUMA1 (nuclear mitotic apparatus protein 1)
- SPATA13 (spermatogenesis associated 13)
- ZKSCAN1 (zinc finger with KRAB and SCAN domains 1)
- KRT19 (keratin 19)
- CTNND1 (catenin delta 1)
- AARS1 (alanyl-tRNA synthetase 1)
- SLC2A1 (solute carrier family 2 member 1)
- OGA (O-GlcNAcase)
- FLNB (filamin B)
- VCL (vinculin)
- SETD5 (SET domain containing 5)
- BHLHE40 (basic helix-loop-helix family member e40)
- GLG1 (golgi glycoprotein 1)
- EIF1 (eukaryotic translation initiation factor 1)
- FYN (FYN proto-oncogene, Src family tyrosine kinase)
- P4HB (prolyl 4-hydroxylase subunit beta)
- SEC31A (SEC31 homolog A, COPII component)
- ABHD2 (abhydrolase domain containing 2, acylglycerol lipase)
- EEPD1 (endonuclease/exonuclease/phosphatase family domain containing 1)
- HSPA8 (heat shock protein family A (Hsp70) member 8)
- CEMIP2 (cell migration inducing hyaluronidase 2)
- SMURF2 (SMAD specific E3 ubiquitin protein ligase 2)
- RAD21 (RAD21 cohesin complex component)
- ATF4 (activating transcription factor 4)
- KDM5C (lysine demethylase 5C)
- NCAPD2 (non-SMC condensin I complex subunit D2)
- ITGA2 (integrin subunit alpha 2)
- RPL14 (ribosomal protein L14)
- UBR4 (ubiquitin protein ligase E3 component n-recognin 4)
- SERINC1 (serine incorporator 1)
- ANXA11 (annexin A11)
- APP (amyloid beta precursor protein)
- LAMB3 (laminin subunit beta 3)
- CEMIP (cell migration inducing hyaluronidase 1)
- RAD23B (RAD23 nucleotide excision repair protein B)
- ERBIN (erbb2 interacting protein)

Decreased expression (100):
- ROBO2 (roundabout guidance receptor 2)
- HSP90AA1 (heat shock protein 90 alpha family class A member 1)
- SYT1 (synaptotagmin 1)
- WWOX (WW domain containing oxidoreductase)
- CDH13 (cadherin 13)
- IMMP2L (inner mitochondrial membrane peptidase subunit 2)
- TMSB10 (thymosin beta 10)
- RPL35A (ribosomal protein L35a)
- ADGRL2 (adhesion G protein-coupled receptor L2)
- CDKAL1 (CDKAL1 threonylcarbamoyladenosine tRNA methylthiotransferase)
- INTS6 (integrator complex subunit 6)
- SKAP1 (src kinase associated phosphoprotein 1)
- CCND1 (cyclin D1)
- ZBTB20 (zinc finger and BTB domain containing 20)
- RAD51B (RAD51 paralog B)
- GRIK5 (glutamate ionotropic receptor kainate type subunit 5)
- EGR1 (early growth response 1)
- ACTG1 (actin gamma 1)
- GMDS (GDP-mannose 4,6-dehydratase)
- RPL37A (ribosomal protein L37a)
- TAS2R14 (taste 2 receptor member 14)
- SDK1 (sidekick cell adhesion molecule 1)
- EXOC4 (exocyst complex component 4)
- POTEF (POTE ankyrin domain family member F)
- PTMA (prothymosin alpha)
- HMGB1 (high mobility group box 1)
- MAML2 (mastermind like transcriptional coactivator 2)
- PFN1 (profilin 1)
- ROBO1 (roundabout guidance receptor 1)
- CDK6 (cyclin dependent kinase 6)
- PDE4D (phosphodiesterase 4D)
- TRMT11 (tRNA methyltransferase 11)
- TMEM123 (transmembrane protein 123)
- VOPP1 (VOPP1 WW domain binding protein)
- DIAPH2 (diaphanous related formin 2)
- ANKRD28 (ankyrin repeat domain 28)
- RPLP1 (ribosomal protein lateral stalk subunit P1)
- FRMD5 (FERM domain containing 5)
- HMGA1 (high mobility group AT-hook 1)
- MRPS6 (mitochondrial ribosomal protein S6)
- ANKRD10 (ankyrin repeat domain 10)
- LPP (LIM domain containing preferred translocation partner in lipoma)
- DNAH14 (dynein axonemal heavy chain 14)
- RPS6 (ribosomal protein S6)
- GPHN (gephyrin)
- SLC5A3 (solute carrier family 5 member 3)
- RPL28 (ribosomal protein L28)
- SPDYA (speedy/RINGO cell cycle regulator family member A)
- UGGT2 (UDP-glucose glycoprotein glucosyltransferase 2)
- PHF14 (PHD finger protein 14)
- SNTB1 (syntrophin beta 1)
- CMSS1 (cms1 ribosomal small subunit homolog)
- NUFIP2 (nuclear FMR1 interacting protein 2)
- CAMKMT (calmodulin-lysine N-methyltransferase)
- FHIT (fragile histidine triad diadenosine triphosphatase)
- EIF5B (eukaryotic translation initiation factor 5B)
- RPL5 (ribosomal protein L5)
- PCDH9 (protocadherin 9)
- RPS19 (ribosomal protein S19)
- UBAP2 (ubiquitin associated protein 2)
- RFC3 (replication factor C subunit 3)
- FUS (FUS DNA/RNA binding protein)
- AK1 (adenylate kinase 1)
- RPL9 (ribosomal protein L9)
- CBX3 (chromobox 3)
- ZNF207 (zinc finger protein 207)
- HS3ST5 (heparan sulfate-glucosamine 3-sulfotransferase 5)
- HSPH1 (heat shock protein family H (Hsp110) member 1)
- CSTF3 (cleavage stimulation factor subunit 3)
- MBD5 (methyl-CpG binding domain protein 5)
- CENPP (centromere protein P)
- SMYD3 (SET and MYND domain containing 3)
- MTAP (methylthioadenosine phosphorylase)
- RPS25 (ribosomal protein S25)
- VTI1A (vesicle transport through interaction with t-SNAREs 1A)
- RPL36 (ribosomal protein L36)
- RCC1 (regulator of chromosome condensation 1)
- SPIDR (scaffold protein involved in DNA repair)
- HLCS (holocarboxylase synthetase)
- ACBD6 (acyl-CoA binding domain containing 6)
- IER3 (immediate early response 3)
- FNDC3A (fibronectin type III domain containing 3A)
- HELLS (helicase, lymphoid specific)
- AIG1 (androgen induced 1)
- TFRC (transferrin receptor)
- TTC17 (tetratricopeptide repeat domain 17)
- TCF12 (transcription factor 12)
- OGT (O-linked N-acetylglucosamine (GlcNAc) transferase)
- RPL26 (ribosomal protein L26)
- RTN3 (reticulon 3)
- PRH1 (proline rich protein HaeIII subfamily 1)
- EIF4G3 (eukaryotic translation initiation factor 4 gamma 3)
- TBC1D5 (TBC1 domain family member 5)
- RPS8 (ribosomal protein S8)
- PIBF1 (progesterone immunomodulatory binding factor 1)
- ZFR (zinc finger RNA binding protein)
- BCAS3 (BCAS3 microtubule associated cell migration factor)
- VDAC1 (voltage dependent anion channel 1)
- DHX9 (DExH-box helicase 9)
- FAF1 (Fas associated factor 1)

Set: Crizotinib (hydrochloride)_SW480
Crizotinib (hydrochloride) perturbation in SW480 cell line (Tahoe Therapeutics)
